Terconazole
Homo sapiens, Enrichr library LINCS L1000 Chem Pert Consensus Sigs

Set type: genes differentially expressed after treatment with a drug or compound
Resource: https://maayanlab.cloud/sigcom-lincs/#/Download

Up-regulated or higher (247):
COL6A1, TRIB2, NACC2, DCT, TUBA1A, MCAM, CCL21, NOTCH2NLA, MMP9, RGS16, ADGRA3, SLC12A2, BPIFA1, PDGFRL, CHL1, HS3ST2, FASN, HIP1R, FGFBP1, VCAM1, MPDZ, RORA, KRT14, CSAD, RAC2,
CDSN, NPY1R, SPRY1, HSPA6, LYZ, QKI, FN1, ID2, PGGHG, CXCL12, FZD4, SYBU, C7, RFTN1, LPIN1, LSS, MSMO1, PCNA, CCL19, GEM, KLK5, CD84, CRAT, MT2A, KRT2,
TM7SF2, LGALS1, LMCD1, CORO2B, FCGR3B, MT1H, ANPEP, TRPS1, CXCR4, SC5D, JUND, MFAP5, ZNF512B, INPP5A, NPIPB3, SORL1, MAGED1, GPR137B, PANK3, SYNE2, MT1HL1, F2R, SERPINF1, SNX10, LDLRAD4,
SREBF2, PROM1, SNRK, HSPA1A, CXCL8, STUB1, PLXNC1, NSDHL, CELF2, RELN, GOLGA8A, PLXNA1, CEP170, SPON2, PTGS2, IL17RB, CALML5, HBD, P4HTM, ADAMTS1, C2CD2, RUNX3, KIAA0930, IGF2R, AGT,
QPRT, TGFBR3, IRS2, ABHD17A, PRF1, LAT2, CXCL14, GRAMD4, MAF, CADM1, SMPDL3A, SOAT1, TIMM17B, RAB7A, HMGCS1, KRT23, LIPG, TRIM29, SLC19A2, ZBTB18, QPCT, KMO, XYLT1, MMP7, ACAT2,
FADS1, ALDOC, AHR, TMX4, CYP51A1, HNRNPH2, SCD, FGF13, STK10, ACSL1, CDH2, TNC, BEX3, ZNF318, KRT1, RARRES1, KLHL21, HMGA2, BAP1, PTGER4, SLC2A6, SMAD7, SERPINA1, HBB, LAMP5,
ELOVL2, GOLGA8H, BAHCC1, HSPA2, UGT2B28, DHCR24, AFP, ATF7IP, MT1E, TES, FABP7, LCN2, ARHGEF40, TMEM158, ERG28, IL32, SLC20A1, SERPINB7, OSBPL8, LCK, CXCL1, TYRP1, VCAN, SECISBP2L, ITPRID2,
SOD3, TATDN2, NPEPL1, KLK7, AZGP1, SLC46A3, NOX4, MAD1L1, BGN, ARMCX1, SCARB1, MAMLD1, SERPINE2, PLN, THBS2, PIP, IFITM1, FDFT1, GSTA4, CTSA, HSD17B7, DACT1, APOD, SQLE, KLRK1,
CYP1B1, ATP6V0E2, COL6A2, FDPS, NME4, DHCR7, IRAK1, CCL18, SPARC, INHBA, RNF144A, LEF1, NUP210, CFB, MVD, PHLDA2, ACLY, SLC61A1, LTF, CTSK, LHFPL6, FAP, DUSP3, PDLIM2, GNAS,
MGP, KLRB1, MCOLN1, INSIG1, PNPLA3, BICC1, SCAND1, IDI1, SFRP1, CD7, FADS2, SELL, SPRY4, ZEB2, IPO13, MEOX2, DEGS1, SOX9, EGR3, TBC1D4, HMGCR, CCN3

Down-regulated or lower (246):
GBP2, MYH3, WDR41, SNAP25, APLP1, OSR2, SLC26A3, CAPRIN1, SRSF6, ESR1, SLC38A1, TNNT1, SLC2A5, AKAP8L, SMAD3, CCNB1IP1, MMP28, VWF, PTP4A1, ITGA6, MOCOS, SCARB2, BEX1, AK5, ESRP1,
CCT8, YEATS4, RCN1, MT1M, TNFRSF21, YIPF5, ELP4, SFTPB, ASNS, PDCD2, COL2A1, SOX17, PSMC3IP, STC2, EPB41L4B, PRDX4, ARNT2, SERPINB1, PPA1, LY6H, NDUFB5, CTSZ, EIF5, ARL3, SPRR3,
KRT7, SYT1, SLC7A11, TMSB15A, TMEM243, CYP4B1, ADIRF, PODXL, STN1, CHN1, PSMA1, TMEFF1, LTBP1, CLDN7, TBL1XR1, MEP1A, ADGRG2, KLF5, RANBP9, ADAM28, CLDND1, RRAS2, AURKB, COPS5, ATF4,
ECM1, NPTX2, FDX1, CHMP4A, FGF2, CD9, RAPGEF2, UBA6, TAF12, TNNC1, KCNN3, ALDH5A1, TMPRSS11E, ERP44, POT1, ID3, SAV1, ACSL5, NCAPG, FOXF1, SEMA3A, ANXA10, MECOM, BMP6, PTN,
SPINT1, ATP11B, SGCB, LTA4H, ANXA1, WNT5A, GPM6A, CAST, WIF1, SKA1, SRC, HNRNPH3, PAPSS1, FUT9, PIBF1, S100A10, SCGB1A1, ZDHHC11, NEBL, RGCC, TPM4, KRT20, MALL, MAP7, CCK,
CA2, PSAP, SPC25, PXMP2, AKR1C3, STX1A, TRHDE, MSLN, TWSG1, STXBP2, GTF2H1, KIF23, ISG20, TRAM1, COL5A1, PAN2, TPD52L1, E2F2, GRB7, CHAC1, ARL14, PTGES3, PSPH, FOLR1, MYRF,
LANCL2, PNMA1, NCK1, ACTC1, FKBP11, GABRA5, TM4SF20, SI, LARP6, EREG, RRS1, PENK, MYOF, STX18, TJP3, GLIPR1, PSAT1, IFRD1, ID1, PTX3, WASHC4, AQP3, REEP5, PPARG, TRIM16,
SNAPC1, SPAG16, ANAPC10, GPX1, OLFM1, SCNN1A, PTPN2, INHBE, USO1, AP1S1, UFC1, PLPP2, USP18, TCEA1, TMPRSS4, CDCA4, U2AF1, ASS1, CLCA4, MSX1, GSTZ1, EMX2, NUDT21, EIF2S3, FTH1,
CFD, ALDH6A1, DDX10, EPAS1, KIF18A, FIP1L1, PTK7, SPINK1, PLCB3, CRISP3, EXOC5, TMPRSS2, MAT2B, ST13, BDNF, CAV2, EVI2A, ABCG2, EHF, FGFR3, SLC35F2, GALNT12, SCGB2A1, PLPP3, AKR1C2,
CHP1, PSCA, ELANE, PDE8B, KRT13, NECTIN3, CTNND1, MDK, PSMG1, LOXL2, FGFR2, CHEK2, SLC3A1, PPID, MYBPC1, DLD, FOXF2, FKBP2, FOXL2, CNN2, NLRP2
